# LJP006 A549 24H-QL-X-138-3.33

Organism: Homo sapiens
Source: Enrichr library LINCS L1000 Chem Pert
Set type: genes differentially expressed after treatment with a drug or compound
Resource: https://clue.io/

Up-regulated or higher (53):
ADH1B, APOD, BTG2, CA12, CAV1, CCND2, CDKN1B, CLC, CRIM1, CTSK, DCN, FBN1, FILIP1L, FLRT2, GAS1, H2AC6, HOPX, ID4, IGF1R, IGF2BP3, IMPDH2, IRS2, ITM2A, KLK10, LGALS3BP,
LXN, MAGED1, NBR1, NELL2, NPY1R, NT5E, PCMTD2, PEG3, PIK3IP1, PRG2, PRKCH, RNF144A, SEMA3C, SFRP1, SH3BGRL, SLC38A10, SNAP25, SNX1, SOBP, SPARC, SRPX, TM4SF1, TNS1, TP53, TSPAN8,
TXNIP, WNK1, ZNF185

Down-regulated or lower (36):
- ASNS (asparagine synthetase (glutamine-hydrolyzing))
- ASS1 (argininosuccinate synthase 1)
- C1QA (complement C1q A chain)
- CBS (cystathionine beta-synthase)
- CEBPG (CCAAT enhancer binding protein gamma)
- CHAC1 (ChaC glutathione specific gamma-glutamylcyclotransferase 1)
- CNDP2 (carnosine dipeptidase 2)
- CSTA (cystatin A)
- CTSZ (cathepsin Z)
- CXADR (CXADR cell adhesion molecule)
- CXCR4 (C-X-C motif chemokine receptor 4)
- DDX39A (DExD-box helicase 39A)
- EIF2S2 (eukaryotic translation initiation factor 2 subunit beta)
- GARS1 (glycyl-tRNA synthetase 1)
- GOLT1B (golgi transport 1B)
- HSPA14 (heat shock protein family A (Hsp70) member 14)
- KLF4 (KLF transcription factor 4)
- KRT13 (keratin 13)
- MARS1 (methionyl-tRNA synthetase 1)
- PCK2 (phosphoenolpyruvate carboxykinase 2, mitochondrial)
- PHGDH (phosphoglycerate dehydrogenase)
- PITX1 (paired like homeodomain 1)
- PLA2G2A (phospholipase A2 group IIA)
- PSAT1 (phosphoserine aminotransferase 1)
- RGS1 (regulator of G protein signaling 1)
- S100A8 (S100 calcium binding protein A8)
- S100A9 (S100 calcium binding protein A9)
- SDC2 (syndecan 2)
- SLC1A4 (solute carrier family 1 member 4)
- SLC7A1 (solute carrier family 7 member 1)
- SPINK5 (serine peptidase inhibitor Kazal type 5)
- TARS1 (threonyl-tRNA synthetase 1)
- TMEM176B (transmembrane protein 176B)
- VAMP8 (vesicle associated membrane protein 8)
- XPOT (exportin for tRNA)
- YARS1 (tyrosyl-tRNA synthetase 1)
